# CPC005 HA1E 6H-helveticoside-10.0

Organism: Homo sapiens
Source: Enrichr library LINCS L1000 Chem Pert
Set type: genes differentially expressed after treatment with a drug or compound
Resource: https://clue.io/

Up-regulated or higher (86):
- ABCA5 (ATP binding cassette subfamily A member 5)
- ABCA6 (ATP binding cassette subfamily A member 6)
- ABCF2 (ATP binding cassette subfamily F member 2)
- ABLIM1 (actin binding LIM protein 1)
- ADGRG1 (adhesion G protein-coupled receptor G1)
- AKIRIN2-AS1
- AKR1A1 (aldo-keto reductase family 1 member A1)
- AKR1B1 (aldo-keto reductase family 1 member B)
- AKR1C3 (aldo-keto reductase family 1 member C3)
- ALG12 (ALG12 alpha-1,6-mannosyltransferase)
- ALG8 (ALG8 alpha-1,3-glucosyltransferase)
- AMPD2 (adenosine monophosphate deaminase 2)
- ANXA11 (annexin A11)
- AP2S1 (adaptor related protein complex 2 subunit sigma 1)
- APOO (apolipoprotein O)
- AQP1 (aquaporin 1 (Colton blood group))
- ARHGAP19 (Rho GTPase activating protein 19)
- ARHGAP22 (Rho GTPase activating protein 22)
- ARHGEF17 (Rho guanine nucleotide exchange factor 17)
- ARHGEF4 (Rho guanine nucleotide exchange factor 4)
- ARID5B (AT-rich interaction domain 5B)
- ARL6IP4 (ARF like GTPase 6 interacting protein 4)
- ARRB2 (arrestin beta 2)
- ASS1 (argininosuccinate synthase 1)
- ATG12 (autophagy related 12)
- ATP2B1 (ATPase plasma membrane Ca2+ transporting 1)
- ATP5F1D (ATP synthase F1 subunit delta)
- ATXN10 (ataxin 10)
- BCL6 (BCL6 transcription repressor)
- BDH2 (3-hydroxybutyrate dehydrogenase 2)
- CA4 (carbonic anhydrase 4)
- CDC40 (cell division cycle 40)
- CEP76 (centrosomal protein 76)
- CERS4 (ceramide synthase 4)
- CHMP1B (charged multivesicular body protein 1B)
- CLCNKB (chloride voltage-gated channel Kb)
- CLDN7 (claudin 7)
- CNPY2 (canopy FGF signaling regulator 2)
- COIL (coilin)
- COL10A1 (collagen type X alpha 1 chain)
- CYP2R1 (cytochrome P450 family 2 subfamily R member 1)
- DDX28 (DEAD-box helicase 28)
- DHRS7 (dehydrogenase/reductase 7)
- ESR1 (estrogen receptor 1)
- EZH2 (enhancer of zeste 2 polycomb repressive complex 2 subunit)
- FAM149B1 (family with sequence similarity 149 member B1)
- FTSJ1 (FtsJ RNA 2'-O-methyltransferase 1)
- GAPDH (glyceraldehyde-3-phosphate dehydrogenase)
- GATA3 (GATA binding protein 3)
- H2AC16 (H2A clustered histone 16)
- HDAC6 (histone deacetylase 6)
- HNRNPAB (heterogeneous nuclear ribonucleoprotein A/B)
- ICOS (inducible T cell costimulator)
- ISOC1 (isochorismatase domain containing 1)
- KCND3 (potassium voltage-gated channel subfamily D member 3)
- KCNJ3 (potassium inwardly rectifying channel subfamily J member 3)
- KIF5C (kinesin family member 5C)
- NALF1 (NALCN channel auxiliary factor 1)
- NCK2 (NCK adaptor protein 2)
- NEMP1 (nuclear envelope integral membrane protein 1)
- NFKBIE (NFKB inhibitor epsilon)
- NPRL3 (NPR3 like, GATOR1 complex subunit)
- NRG1 (neuregulin 1)
- OPRM1 (opioid receptor mu 1)
- OR2B2 (olfactory receptor family 2 subfamily B member 2)
- OTOF (otoferlin)
- PATJ (PATJ crumbs cell polarity complex component)
- PDE6G (phosphodiesterase 6G)
- POLR1C (RNA polymerase I and III subunit C)
- PPP2R5C (protein phosphatase 2 regulatory subunit B'gamma)
- PRPF18 (pre-mRNA processing factor 18)
- PSPH (phosphoserine phosphatase)
- SHTN1 (shootin 1)
- SLC25A4 (solute carrier family 25 member 4)
- SOS2 (SOS Ras/Rho guanine nucleotide exchange factor 2)
- SYK (spleen associated tyrosine kinase)
- TAOK1 (TAO kinase 1)
- TCF20 (transcription factor 20)
- TDRD3 (tudor domain containing 3)
- TSKU (tsukushi, small leucine rich proteoglycan)
- UBE2C (ubiquitin conjugating enzyme E2 C)
- UBQLN2 (ubiquilin 2)
- UTP14A (UTP14A small subunit processome component)
- XBP1 (X-box binding protein 1)
- ZNF132 (zinc finger protein 132)
- ZNF629 (zinc finger protein 629)

Down-regulated or lower (64):
- ABCB9 (ATP binding cassette subfamily B member 9)
- ACSBG1 (acyl-CoA synthetase bubblegum family member 1)
- ACTL8 (actin like 8)
- ADAM28 (ADAM metallopeptidase domain 28)
- ADRB3 (adrenoceptor beta 3)
- AGXT (alanine--glyoxylate aminotransferase)
- ANK2 (ankyrin 2)
- AP1M2 (adaptor related protein complex 1 subunit mu 2)
- APIP (APAF1 interacting protein)
- ARPC2 (actin related protein 2/3 complex subunit 2)
- ARPP19 (cAMP regulated phosphoprotein 19)
- B3GALT1 (beta-1,3-galactosyltransferase 1)
- BBS7 (Bardet-Biedl syndrome 7)
- CCDC33 (coiled-coil domain containing 33)
- CCDC40 (coiled-coil domain 40 molecular ruler complex subunit)
- CCNC (cyclin C)
- CD47 (CD47 molecule)
- CENPC (centromere protein C)
- CEP97 (centrosomal protein 97)
- CES2 (carboxylesterase 2)
- CLDN18 (claudin 18)
- CLOCK (clock circadian regulator)
- COL11A2 (collagen type XI alpha 2 chain)
- CPNE3 (copine 3)
- CRYZ (crystallin zeta)
- CSNK1G1 (casein kinase 1 gamma 1)
- CYP2A6 (cytochrome P450 family 2 subfamily A member 6)
- DCP1A (decapping mRNA 1A)
- DICER1 (dicer 1, ribonuclease III)
- DNAH3 (dynein axonemal heavy chain 3)
- DOCK6 (dedicator of cytokinesis 6)
- DSP (desmoplakin)
- ELK4 (ETS transcription factor ELK4)
- EML3 (EMAP like 3)
- FAM163A (family with sequence similarity 163 member A)
- FPGS (folylpolyglutamate synthase)
- FUBP1 (far upstream element binding protein 1)
- GPX1 (glutathione peroxidase 1)
- H2BC8 (H2B clustered histone 8)
- HFE (homeostatic iron regulator)
- HSP90B1 (heat shock protein 90 beta family member 1)
- HSPH1 (heat shock protein family H (Hsp110) member 1)
- IGF2R (insulin like growth factor 2 receptor)
- IGHM (immunoglobulin heavy constant mu)
- KCND3 (potassium voltage-gated channel subfamily D member 3)
- KXD1 (KxDL motif containing 1)
- LYRM1 (LYR motif containing 1)
- MELK (maternal embryonic leucine zipper kinase)
- METTL4 (methyltransferase 4, N6-adenosine)
- PCM1 (pericentriolar material 1)
- PKLR (pyruvate kinase L/R)
- PLXNA1 (plexin A1)
- PPIG (peptidylprolyl isomerase G)
- PTK2B (protein tyrosine kinase 2 beta)
- RECK (reversion inducing cysteine rich protein with kazal motifs)
- RFC2 (replication factor C subunit 2)
- RGS5 (regulator of G protein signaling 5)
- RPAP1 (RNA polymerase II associated protein 1)
- RPL18 (ribosomal protein L18)
- SIKE1 (suppressor of IKBKE 1)
- SMAD3 (SMAD family member 3)
- TMEM258 (transmembrane protein 258)
- TP53BP1 (tumor protein p53 binding protein 1)
- ZNF586 (zinc finger protein 586)
